Organism: Homo sapiens
Source: Enrichr library LINCS L1000 Chem Pert
Set type: genes differentially expressed after treatment with a drug or compound
Resource: https://clue.io/

Up-regulated or higher (34):
- APLP2 (amyloid beta precursor like protein 2)
- CCDC92 (coiled-coil domain containing 92)
- CD9 (CD9 molecule)
- CEACAM5 (CEA cell adhesion molecule 5)
- CEACAM6 (CEA cell adhesion molecule 6)
- COBL (cordon-bleu WH2 repeat protein)
- CPT1A (carnitine palmitoyltransferase 1A)
- CRIP1 (cysteine rich protein 1)
- DUSP6 (dual specificity phosphatase 6)
- DYNLT3 (dynein light chain Tctex-type 3)
- EAPP (E2F associated phosphoprotein)
- FASTKD5 (FASTK mitochondrial RNA regulator 5)
- GULP1 (GULP PTB domain containing engulfment adaptor 1)
- H1-0 (H1.0 linker histone)
- HERPUD1 (homocysteine inducible ER protein with ubiquitin like domain 1)
- LZTFL1 (leucine zipper transcription factor like 1)
- MAOB (monoamine oxidase B)
- MID1IP1 (MID1 interacting protein 1)
- N4BP2L2 (NEDD4 binding protein 2 like 2)
- NPC2 (NPC intracellular cholesterol transporter 2)
- PIK3IP1 (phosphoinositide-3-kinase interacting protein 1)
- PLCB1 (phospholipase C beta 1)
- PLEKHA5 (pleckstrin homology domain containing A5)
- SDC4 (syndecan 4)
- SFTPB (surfactant protein B)
- SLC26A2 (solute carrier family 26 member 2)
- SMAD3 (SMAD family member 3)
- TFPI (tissue factor pathway inhibitor)
- TGFBI (transforming growth factor beta induced)
- TSC22D1 (TSC22 domain family member 1)
- TSC22D3 (TSC22 domain family member 3)
- USP22 (ubiquitin specific peptidase 22)
- WDTC1 (WD and tetratricopeptide repeats 1)
- WFDC2 (WAP four-disulfide core domain 2)

Down-regulated or lower (32):
AK4, ASS1, BEX3, BPHL, CA9, CHI3L1, CSRP2, CXCL14, F3, FABP5, FABP7, FAS, GBP1, HERC5, IFIT1, IGFBP3, IL13RA2, KRT17, LAP3, LAPTM4B, MELK, NES, PBK, RBP1, RFC3,
S100A8, S100A9, SNRPA1, TDO2, TFAP2A, TPM4, WARS1

Set: LJP007 HCC515 24H-GDC-0068-10
